Gene list: CPC006 NCIH1694 6H-prostaglandin a1-1.0
Species: Homo sapiens
Database: Enrichr library LINCS L1000 Chem Pert
Set type: genes differentially expressed after treatment with a drug or compound
Resource: https://clue.io/

Up-regulated or higher (130):
SHTN1, AFF1, IFT46, LAMC3, PYY, AKR1C1, ABAT, CBFA2T2, GABRA4, BUB1, PMP22, RREB1, CD81, APMAP, ST3GAL6, BAHD1, REEP4, ALDOC, PRDM16, NCAPD2, NEU2, CD4, CEP104, HEMK1, RPA1,
CLN3, ADCY2, ECEL1, ITGB3, LAMA4, GFAP, CDK10, ERLIN1, NFX1, CCND2, TMEM258, CPNE6, DCAF11, ATP5MJ, NPBWR2, PMS2P3, PPP1R14B, MBNL1, ZNF33B, NRG1, FOXN1, BRAP, PHKB, DTX3, CASKIN2,
EP300, ARID4B, AKT3, PTP4A2, DOCK6, GYG2, BLVRB, CAV1, USP9Y, ATOSB, FGF18, AASS, P4HA2, WWC2, CALU, NPEPL1, IREB2, ASAH1, PMPCA, CDK6, CRB1, ANKRD12, ADAMTS8, RAC2, PGGT1B,
EDA, ITGA2, MRPL24, CAPN10, FAM234B, EPB41L2, CACNA1I, KCND3, ATP5F1D, KCNJ5, NR2F6, ERG28, HNRNPR, C6orf62, EDEM3, CD40, BOP1, RASSF2, INHBE, JPT2, ASMT, NOC2L, CLCNKB, CDC14B, BCL2,
ARHGAP26, LOC100170939, RPAP1, ADAMTS7, AGRN, PLP2, ZNF816, CHCHD7, HDC, EPS8, ATG3, RARB, ABCA1, WDR26, KCTD12, PNLIPRP2, ARHGAP25, APOA1, ANK2, TAPBPL, C1QA, IFNA2, NVL, EIF2B3, FERMT2,
DGCR6L, METTL4, SLC4A5, ESR1, BCAP29

Down-regulated or lower (149):
ALDH9A1, CNOT6, ENTREP3, GNAQ, TBPL1, CCL18, GTPBP1, BECN1, COL4A3, FZD7, BTBD7, DOP1A, ZNF821, ANKRA2, ARIH2, ATP6V0C, CCNC, SGCB, CDC25A, EGFR, CTNNAL1, BTD, GABBR1, ELF5, ADH1B,
BAD, ATP8B2, AGO1, ADI1, BMP1, RAB31, ASIC3, DHFR, DLGAP1, AIM2, DRAP1, CPNE3, EVPL, C1RL, ALDOA, LHX2, CHP2, CD47, CACYBP, IDS, DGKD, CDC16, ADAM22, HBB, IGF2BP2,
EVL, FZR1, KLHL21, DCP1A, ATP6V0A1, ENOPH1, TRPM3, H2BC12, CMPK1, NRXN2, IDUA, MTCL1, CETN1, ARHGDIA, OXA1L, ANKRD49, CLEC1B, MTNAP1, EML3, DOK4, CNOT4, GDNF, CDX4, CETN3, ALDH1B1,
ILRUN, FBXO40, CRIPT, CENPC, WASF3, CFAP410, LOC145678, CILP, PCBD1, TXNRD1, CSGALNACT2, RASGRP2, CEBPZ, ARMH3, CDC42EP4, SEC22B, ILK, ABCC5, MAPK13, GATA3, ESRRA, CNGB1, CBX8, CALCA, EAF2,
AQP7, LCOR, ABAT, GPX1, SMAD3, BDH2, CHRNA5, GRIN1, RNMT, GMFB, CD14, CHIC2, C14orf93, EXTL1, HNF4A, ABHD17A, CREB1, TBP, TRAM2, ADGRE5, GDPD5, CRYGC, GPLD1, FAM120A, STK38,
MYCBP2, ID2, CYP1A2, GAPDH, IGHM, CCDC33, CDC6, IARS2, TLE1, DYNLT3, ATRAID, GMNN, CTNND1, GNPDA1, UBR7, DKC1, HSPA9, FANCI, ELAVL1, MAPKBP1, LMX1B, COMMD8, PSORS1C2, CFLAR
